Gene set: Pentoxifylline-1170 mg/kg in CMC-Rat-Heart-3d
Species: Rattus norvegicus
Database: Enrichr library DrugMatrix
Set type: genes differentially expressed in rat or human cells and tissues after a compound
Resource: https://ntp.niehs.nih.gov/drugmatrix/

Up-regulated or higher (287):
Abca8a, Abra, Acaa2, Acadl, Acat1, Acot13, Acsl1, Acta2, Adamts1, Adprhl1, Ak3, Anpep, Anxa1, Apoe, Apoo, Arhgap44, Atf3, Atp5f1a, Atp5mc2, Atp5mf, Atp5pb, Atp5po, Atp6v1f, Bag3, Bnip1,
Bola1, Bola3, Bri3, Bsg, Btg2, C19h1orf198, C1h11orf58, Ccn2, Cd36, Cd63, Cebpd, Cenatac, Cfl1, Chchd3, Cidea, Ckm, Cmbl, Col6a1, Col6a3, Cope, Cops9, Coq3, Cox17, Cox5a, Cox6a2,
Cox7b, Cox8b, Cpt2, Cryab, Csrp1, Csrp3, Ctsd, Cuta, Cycs, Dcxr, Dennd2b, Depp1, Dhrs7c, Dot1l, Dsp, Dusp11, Echs1, Eci3, Edf1, Eef2, Egr1, Eif4a1, Eif4ebp1, Emc3, Enc1,
Esam, Etfb, Exosc4, Fabp4, Fam111a, Fh, Fhl2, Fitm1, Fmc1, Folr1, Fos, Fth1, Galnt2, Gclm, Ghdc, Gipc2, Glod5, Got2, Gpihbp1, Gpr21, Gsta2, Gstp1, Hadhb, Hdac5, Herpud1,
Hipk1, Hipk2, Hspb6, Hspb7, Hspb8, Icam2, Idh3g, Ifngr1, Ifrd1, Itm2c, Ivns1abp, Jam2, Jtb, Jun, Junb, Kdelr1, Lama4, Lamb2, Lamp1, Ldaf1, Ldha, Ldhb, Lmcd1, Lmod2, Lrg1,
Lrpprc, Lsm12, Ltap1, Luc7l2, Macrod1, Man1c1, Mdh2, Med1, Mfn1, Mgp, Mif, Mpst, Mrpl18, Mrpl27, Mrps23, Mtus1, Mybpc3, Myh9, Mylk3, Ndrg4, Ndufa10l1, Ndufa3, Ndufb10, Ndufb7, Ndufb8,
Ndufs2, Ndufs6, Ndufs7, Ndufv2, Nedd4, Nek7, Nit2, Nme2, Nnt, Nop53, Npc2, Nploc4, Npm1, Nr1h2, Ntmt1, Obscn, P2rx5, Pabir1, Parm1, Pde4dip, Pdk1, Pdk2, Pdk4, Pdlim1, Pdlim3,
Pecam1, Pecr, Penk, Per1, Perp, Pfdn5, Pfkm, Phlda1, Pkp2, Plaat3, Plcg1, Pln, Pmpca, Pnpla2, Popdc2, Ppp2r1b, Prdx1, Prdx2, Prkar1a, Psma2, Psmb7, Psmc2, Psmd11, Psmd3, Psme1,
Ptgr1, Qki, Rack1, Raly, Rbm39, Resf1, Retreg1, Retsat, Rexo2, RGD1561181, Rgs2, Rnaset2, Rpl10, Rpl29, Rpl32, Rpl39, Rps10, Rps17, Rps3a, Rpsa, Rrad, RT1-DMb, Samm50, Schip1, Scn1b,
Sdhd, Septin2, Sertad1, Sesn1, Sgta, Sik1, Slain2, Slc25a20, Slc25a3, Slc2a4, Slc4a1ap, Slc4a3, Slc6a8, Smyd2, Sod1, Spag9, Spcs3, Spink8, Sptbn1, Srsf5, Stmp1, Stx4, Tagln2, Tbca, Tcea3,
Tceal9, Tcp11l2, Tgm2, Timm23, Timp4, Tln1, Tmcc2, Tmed2, Tmed4, Tmem223, Tmem65, Tmem82, Tnfrsf12a, Tnfsf12, Tnnt2, Tob2, Tpm1, Tpt1, Trak2, Trappc6a, Trim63, Trim72, Ttn, Txnip, Ubqln4,
Ugp2, Uqcrc2, Use1, Usp14, Vdac3, Vegfa, Vegfb, Vps25, Xirp1, Ybx1, Zfp36, Zfx

Down-regulated or lower (312):
Cops6, Sert1, Ibsp, Lgals3bp, Cavin3, Gnpat, Ddi2, Rhoc, Wls, Cggbp1, Rraga, Mdh1, Trappc13, Hmga2, Acta1, Inpp5a, Timm17a, Swi5, Alas1, Ywhah, Grn, Gnb1, Nudt7, Alas2, Mfn2,
Rhot1, Dnpep, Tcp1, Sdcbp, Mrpl16, Hmgn3, Mrpl28, Ltbp4, Inha, Zfand6, Mag, Tspan3, Mrpl41, Coa5, Pitpnb, Kcnt1, Copa, Nfib, Pgk1, Gars1, Ivd, Clu, Tsc22d4, Tmem80, Phyhip,
Gabpb1, Mrps12, Slc38a2, Mrpl10, Ptgr2, Pcmtd2, Rnf10, Map1a, Pgam1, Ahdc1, Ece1, St3gal5, Pcolce, Hopx, Dock9, Tns1, Ybx3, Mrps7, Fez2, Tprg1l, Tmem134, Inhbe, Dync1i2, Sox18, Eln,
Hspa5, Tjp1, Septin4, Ptpn11, Sub1, Timm10, Lrrfip2, Bmal1, Tacr1, Ldb3, Mpnd, Tsen34, Zfp36l1, Bpnt1, Wdr83os, Lman1, Atp1b1, Pkdcc, Emc2, Lage3, Rps19, Dusp3, Rbpms2, Rpp30, Mxd4,
Btbd1, Cox10, Fbxo9, Mims1, Napa, Psmb3, Tubb5, Irx4, Mpc1, Dlat, Adora3, Sec11a, Selenop, Usp7, Gpx3, Ndufb5, Ilk, Man2c1, Doc2g, Nrep, Bag6, Aldh3a2, Uhrf2, Cd1d1, Dusp7,
Mrpl30, Emc6, St3gal6, Vdac2, Vim, Rnpep, G0s2, Atp5f1c, Rpp14, Cdc5l, Pcsk6, Uqcrh, Myl3, RT1-Da, Cul3, Gpc1, LOC100910973, Zfp330, Ldhal1, Pts, Irf9, Maf1, Guk1, Ndufb11, Dpp7,
Scp2, Dars1, Mrpl45, Cpt1b, Ca3, Tmem38a, Lum, Pcsk7, Tmpo, Txn1, Col4a5, Eif4e, Egln1, Ap1s2, Banf1, Sulf2, Psmb4, Sparcl1, Cep19, Pnrc2, Ubl3, Mrps25, Cd74, Ppp2ca, Psma4,
Uba2, Atp2b1, Prkar2a, Afg3l2, Araf, Rpl12, Faap24, Bzw2, Mknk1, Hibadh, Prc1, Arl2bp, Dst, Smad5, Cavin2, Agl, Hbs1l, Sln, Sparc, Clpx, Acadvl, Alpk3, Ucp1, Mtarc2, Rarres2,
Fbxo11, Dab2ip, Hikeshi, Usp5, Tfrc, Bcas2, Ppp1r3c, Itga7, Myadm, Snrnp27, Churc1, Dync1li2, Dstn, Ankrd13c, Anp32e, Mtch2, C13h1orf115, Plpp3, Dmac2, Mrps24, Nlgn2, Tpm2, Stat3, Pole4, Sorbs1,
Calm3, Acadm, Chmp5, Ddx27, Hip1r, Sf3b2, Ankrd10, Efr3a, Tmem147, Sypl1, Cox7a2l, Kank1, Fundc1, Kgd4, Pmvk, Igfbp5, Src, Aldh6a1, Rtl8a, Stmn1, Fbln5, Id3, Csde1, Rere, Apln,
Trex1, Ppp2cb, Dynll1, Sar1b, Mgat3, Dctn5, Prph, Nudt4, Rpl6, Atp5mc3, Mrfap1, Sts, Ndufa5, Ptgis, Rpl23, Suclg1, Casq2, Tmem204, Pkig, Plk2, Tle5, Hand1, Irf7, Sorbs2, Ptgfrn,
Tnip1, Amfr, Adam15, Mrps30, Ucp2, Mbd3, Fat1, Btf3, Babam1, Rps6, Hcfc1r1, Zbtb7a, Mlip, Sdhb, Sh3bgr, Cfap20, Pklr, Slc25a4, Rnf7, Mrps5, Cxxc5, Cdc42, LOC690109, Nptxr, Pmp22,
Rps8, Smap2, Micos10, Pcbp1, Ccl6, Tardbp, Otud4, Isg20l1, Papss1, Pacsin2, Ube2j2, Tubb4b
